Organism: Homo sapiens
Source: Harmonizome dataset LINCS L1000 CMAP Signatures of Differentially Expressed Genes for Small Molecules
Set type: small molecule perturbation
Association: gene-small molecule associations by differential expression of gene following small molecule perturbation
Measurement: gene expression by L1000 assay

Increased expression (16):
- FASN (fatty acid synthase)
- HMGCR (3-hydroxy-3-methylglutaryl-CoA reductase)
- HMGCS1 (3-hydroxy-3-methylglutaryl-CoA synthase 1)
- IDI1 (isopentenyl-diphosphate delta isomerase 1)
- INSIG1 (insulin induced gene 1)
- KCNMA1 (potassium calcium-activated channel subfamily M alpha 1)
- LDLR (low density lipoprotein receptor)
- MSMO1 (methylsterol monooxygenase 1)
- RPS11 (ribosomal protein S11)
- SCD (stearoyl-CoA desaturase)
- SFRP1 (secreted frizzled related protein 1)
- SQLE (squalene epoxidase)
- SRPX (sushi repeat containing protein X-linked)
- SYBU (syntabulin)
- TMC5 (transmembrane channel like 5)
- TSPAN8 (tetraspanin 8)

Decreased expression (10):
A2M, CA2, CLEC2B, MAFF, PEG10, PRKACB, RGCC, RNASE1, TIPARP, TPD52L1

Gene set: BRD-K28800414_-666_HT29_6.0_h_10.0_um
